# PPP1R1B

Organism: Homo sapiens
Source: Harmonizome dataset LINCS L1000 CMAP CRISPR Knockout Consensus Signatures
Set type: gene perturbation
Association: gene-gene associations by differential expression of gene A following perturbation of gene B
Measurement: gene expression by L1000 assay

protein phosphatase 1, regulatory (inhibitor) subunit 1B. This gene encodes a bifunctional signal transduction molecule. Dopaminergic and glutamatergic receptor stimulation regulates its phosphorylation and function as a kinase or phosphatase inhibitor. As a target for dopamine, this gene may serve as a therapeutic target for neurologic and psychiatric disorders. Multiple transcript variants encoding different isoforms have been found for this gene. [provided by RefSeq, Oct 2011] (NCBI Entrez Gene Database, 84152)

Increased expression (250):
SIRT3, CXCL14, NUSAP1, POSTN, CDCA4, SELENOP, PRR7, LGALS2, TLCD3A, CDH1, SLC4A4, CA2, CHKB, KRT19, LTF, A2M, CRIP1, NFKBIE, BBOX1, AMDHD2, MREG, ECI2, GAL, TUBB2A, SKIC8,
GNAS, IL17RB, AMACR, FABP1, RGS10, SLC3A1, RETREG1, GGH, ENPP2, LYRM4, GUCY1A1, SPINK2, ABCB1, F12, ZG16, SATB2, CA12, APOBEC3B, CRYL1, FOXG1, KCNJ16, OAT, MS4A12, PDZK1, FXYD2,
SLC26A3, COG7, SPA17, SDHAF3, TSPAN1, ACAT2, EPCAM, CLDN8, MAP2K6, DNASE1L3, CHI3L2, LTB, NDN, PTTG1, SNAP25, NRGN, BPHL, UGT2A3, TMEM38B, CIAO3, ADD3, FRZB, AOC1, TDP2, TMT1A,
CPVL, CAPG, COX7A2L, PEG10, RNF128, NUDT6, FAM162A, PCSK1N, PCLAF, ACSF2, MPC2, PSME1, SIGIRR, PLGRKT, PFDN5, ZNF277, PBLD, CD59, GJA1, ITM2C, VAV3, IGFBP5, TCEAL9, RBM3, CLCA1,
ACOT13, COG2, FOXC1, PLPP3, RAB20, MRPL40, NUDT11, NPY, DHRS11, NPY1R, RPL26L1, SCN3A, MRPL19, COCH, TSPAN6, SLC5A6, SPTSSA, FGFR3, TUBA1A, STEAP1, RPA3, TXNDC9, LRRC19, CHI3L1, ARL3,
CD52, RAB4A, OLFM1, DSP, POLB, FIS1, PRKCB, DMAC2L, BEX1, ARPP19, MXRA8, SLC26A2, NPM3, MLF1, UCHL1, GNA13, SLC47A1, CTNNAL1, CALML4, MSX1, RAC3, RPL14, RCN2, GUCA2A, LGALS3,
FABP7, TMEM176A, DPEP3, EPHX2, GRB14, RBKS, ATP5F1C, ARSL, HILPDA, CCN3, CNN3, ADK, EIF3E, HOXC10, MAPK1, FKBP11, NME5, PEX2, S100A10, MAPT, GSTO1, LXN, CYCS, GDI2, H2AC25,
DENND1B, AHCY, EAPP, MMP9, VWA1, ARHGAP44, RNF5, TANK, RNF167, OCRL, CD83, REL, KCNF1, ANXA6, CLMN, H1-2, RIC8A, NELL1, MMP7, CRLF1, TRAPPC2L, QPCT, C1orf54, ASRGL1, KBTBD11,
IL7, VWA5A, NPM1, PDE9A, SPINK5, CHGA, PAPSS1, LYRM9, MRPL23, SLC25A1, RMND1, RCAN1, SORBS2, SMAGP, TNC, STMN2, UGCG, LPAR1, PMM1, SULT1B1, CXCL13, SERPINI1, NPTN, SUMO1, PLAAT4,
SH3BGRL, SIVA1, SGPP1, PCNA, SLC2A3, YEATS4, LDB2, B9D1, TMEM176B, MRPS33, NDUFB5, PRUNE2, HOXB13, S100A4, IFT27, DEAF1, APOM, MRPL17, PARM1, RPS14P3, SLC17A5, SFTPA2, C11orf71, MPV17, PPP1R2

Decreased expression (249):
S100A8, S100A9, AMIGO2, RB1, S100A12, KLK10, KLK11, DHRS2, CLU, GABRE, VWF, C1QB, SEMA3C, CD163, IRS1, SYNM, KANK1, ADI1, NIBAN1, IGFBP2, LCN2, KYNU, MAGEA3, CITED2, SERPINB2,
ZFPM2, ACKR3, NLGN4X, ZEB1, ACSL1, EPHA2, VSIG4, CEACAM6, GAS1, ELF1, CSTA, PDZD2, ZNF217, MGLL, ROBO1, S100P, CD55, DOCK9, CSF2RB, WT1, HNRNPH1, QKI, SLPI, IGF1, FABP4,
ADGRG6, ALCAM, SLC43A3, TP63, IRAK1, SIK1, MX2, NOTCH2, DDR2, GOLGA8A, PFKFB3, MMP3, AOPEP, CD14, SPRR3, FCGR3B, FCGR2A, CFD, FOXO1, KRT7, KRT13, NAV2, LUC7L3, TENT5A, CAV2,
STC1, NBPF10, ADIPOQ, UCP2, COL15A1, CEACAM5, NID1, PRRC2C, HBB, AZGP1, TCN1, CAV1, CXCL5, MPDZ, MTUS1, CDC42SE1, CYP4B1, CXCL8, ZEB2, WWTR1, PLXNB2, ABLIM1, LPAR6, BASP1, S100A11,
ITM2A, APBB2, PLEKHM1, RASIP1, CASP10, NOTCH2NLA, LTBP2, PMP22, CD93, AMOTL2, F3, CXCL1, TNFRSF10B, IARS2, ZNF185, EIF5A, GPX2, IRS2, BST2, PHLDA1, MAP4K4, PXDN, FILIP1L, AKR1C2, CYBB,
DUSP4, ANXA3, SLC38A1, PPL, FZD6, SFRP1, NR2F1, AKR1C1, NID2, MS4A4A, GREM1, DCN, DPYSL3, KLK8, ANO1, PYGL, CLDN1, MLLT11, MCAM, PODXL, MMP2, CSRP1, QSOX1, TXLNA, PSCA,
F13A1, ALDH1A3, LPIN1, C7, TPM2, RPS6KA2, SLC75A1, TRIM29, CDC34, NCF2, SAFB2, TRIB3, COMT, KLHL21, PBX1, PNN, LMO2, SLC12A2, TNFAIP2, PLK2, FZD10, CELF2, UPK1B, TNFRSF25, LOXL2,
IRAG2, IKZF1, ADRB2, OSR2, IL36G, HSPB8, OGT, FGFR1, TRIM16, DDX3X, GUSBP3, MAGEA12, TAB2, ZFP36L1, MN1, LYZ, TGM1, SIGLEC1, RND3, GBP2, NAV3, GOLGA8H, SUPV3L1, PIP, ATP10B,
KANK2, SVIL, KAT2B, RABGGTB, PLPP2, HBD, CCNA2, CYB5R1, ATP6AP1, PDZRN3, FYCO1, SUSD6, PIEZO1, SMAD3, TBC1D8, ZNHIT6, CEBPB, ABCC1, YARS1, ZRSR2, HECA, ECM1, RTN3, C3AR1, FBXO21,
MOCOS, PLIN1, FPR1, FERMT2, PDGFC, PABPC4, JMJD1C, CFH, PDGFRL, UPF3B, NUPR1, HEATR1, HPSE, ATP2B1, ANKRD27, FBN1, FAM13B, UBR4, PALMD, MAF, ACD, CUX1, EPYC, ARHGAP29

Link: https://ncbi.nlm.nih.gov/gene/84152
